capsazepine
Homo sapiens, Harmonizome dataset LINCS L1000 CMAP Chemical Perturbation Consensus Signatures

A benzazepine that is 2,3,4,5-tetrahydro-1H-2-benzazepine which is substituted by hydroxy groups at positions 7 and 8 and on the nitrogen atom by a 2-(p-chlorophenyl)ethylaminothiocarbonyl group. A synthetic analogue of capsaicin, it was the first reported capsaicin receptor antagonist. (Chemical Entities of Biological Interest Ontology, CHEBI_70773)

Set type: small molecule perturbation
Association: gene-small molecule associations by differential expression of gene following small molecule perturbation
Measurement: gene expression by L1000 assay

Increased expression (1):
- HMOX1 (heme oxygenase 1)
